Gene list: hyoscyamine-2271
Species: Homo sapiens
Database: Harmonizome dataset CMAP Signatures of Differentially Expressed Genes for Small Molecules
Set type: small molecule perturbation
Association: gene-small molecule associations by differential expression of gene following small molecule perturbation
Measurement: gene expression by microarray

Increased expression (98):
- ACBD4 (acyl-CoA binding domain containing 4)
- ACKR5 (atypical chemokine receptor 5)
- ACTN2 (actinin alpha 2)
- ADAMTS7 (ADAM metallopeptidase with thrombospondin type 1 motif 7)
- AHSG (alpha 2-HS glycoprotein)
- AP2A2 (adaptor related protein complex 2 subunit alpha 2)
- AQP3 (aquaporin 3 (Gill blood group))
- ARHGEF10 (Rho guanine nucleotide exchange factor 10)
- ASIC4 (acid sensing ion channel subunit family member 4)
- ATF5 (activating transcription factor 5)
- ATP10A (ATPase phospholipid transporting 10A (putative))
- BICDL1 (BICD family like cargo adaptor 1)
- CDON (cell adhesion associated, oncogene regulated)
- COA1 (cytochrome c oxidase assembly factor 1)
- CREB3L1 (cAMP responsive element binding protein 3 like 1)
- CRMP1 (collapsin response mediator protein 1)
- CRYAA (crystallin alpha A)
- CSF1 (colony stimulating factor 1)
- DCN (decorin)
- DDN (dendrin)
- DNAJB5 (DnaJ heat shock protein family (Hsp40) member B5)
- DOK4 (docking protein 4)
- ELN (elastin)
- FABP3 (fatty acid binding protein 3)
- FGF3 (fibroblast growth factor 3)
- FUT6 (fucosyltransferase 6)
- GABARAPL1 (GABA type A receptor associated protein like 1)
- GAS2 (growth arrest specific 2)
- GAS7 (growth arrest specific 7)
- GP5 (glycoprotein V platelet)
- GRM7 (glutamate metabotropic receptor 7)
- HLA-DQB1 (major histocompatibility complex, class II, DQ beta 1)
- HRG (histidine rich glycoprotein)
- IFT54 (intraflagellar transport 54)
- IL1RN (interleukin 1 receptor antagonist)
- IL22 (interleukin 22)
- KCNJ5 (potassium inwardly rectifying channel subfamily J member 5)
- KLF8 (KLF transcription factor 8)
- KLHL20 (kelch like family member 20)
- KMT2A (lysine methyltransferase 2A)
- LAMC2 (laminin subunit gamma 2)
- LRP12 (LDL receptor related protein 12)
- LSP1 (lymphocyte specific protein 1)
- LTBP4 (latent transforming growth factor beta binding protein 4)
- MAGEA3 (MAGE family member A3)
- MAOB (monoamine oxidase B)
- MARK2 (microtubule affinity regulating kinase 2)
- MARK4 (microtubule affinity regulating kinase 4)
- MBNL2 (muscleblind like splicing regulator 2)
- MED18 (mediator complex subunit 18)
- MID1 (midline 1)
- MMP25 (matrix metallopeptidase 25)
- MTHFR (methylenetetrahydrofolate reductase)
- NCR2 (natural cytotoxicity triggering receptor 2)
- NDOR1 (NADPH dependent diflavin oxidoreductase 1)
- NDUFA2 (NADH:ubiquinone oxidoreductase subunit A2)
- NHERF2 (NHERF family PDZ scaffold protein 2)
- NPR1 (natriuretic peptide receptor 1)
- NTF3 (neurotrophin 3)
- ONECUT2 (one cut homeobox 2)
- OPCML (opioid binding protein/cell adhesion molecule like)
- OR1G1 (olfactory receptor family 1 subfamily G member 1)
- PCDH9 (protocadherin 9)
- PDLIM4 (PDZ and LIM domain 4)
- PGR (progesterone receptor)
- PKD1L1-AS1 (PKD1L1 antisense RNA 1)
- PNPLA3 (patatin like domain 3, 1-acylglycerol-3-phosphate O-acyltransferase)
- PROZ (protein Z, vitamin K dependent plasma glycoprotein)
- PSMB1 (proteasome 20S subunit beta 1)
- PTPN12 (protein tyrosine phosphatase non-receptor type 12)
- RIN3 (Ras and Rab interactor 3)
- RNF126P1 (ring finger protein 126 pseudogene 1)
- RUNX1 (RUNX family transcription factor 1)
- SARM1 (sterile alpha and TIR motif containing 1)
- SBNO1 (strawberry notch homolog 1)
- SCARA3 (scavenger receptor class A member 3)
- SDC2 (syndecan 2)
- SEMA3G (semaphorin 3G)
- SERPINB8 (serpin family B member 8)
- SIGLEC7 (sialic acid binding Ig like lectin 7)
- SKAP1 (src kinase associated phosphoprotein 1)
- SLC11A1 (solute carrier family 11 member 1)
- SLC35D1 (solute carrier family 35 member D1)
- SLC52A1 (solute carrier family 52 member 1)
- SLC6A9 (solute carrier family 6 member 9)
- SPTLC3 (serine palmitoyltransferase long chain base subunit 3)
- SRGN (serglycin)
- TBX2 (T-box transcription factor 2)
- TCEAL2 (transcription elongation factor A like 2)
- THEMIS2 (thymocyte selection associated family member 2)
- TJAP1 (tight junction associated protein 1)
- TNFRSF25 (TNF receptor superfamily member 25)
- TNN (tenascin N)
- TP53I11 (tumor protein p53 inducible protein 11)
- TRBC1 (T cell receptor beta constant 1)
- TRIM10 (tripartite motif containing 10)
- VPS53 (VPS53 subunit of GARP complex)
- ZNF384 (zinc finger protein 384)

Decreased expression (98):
- ABCA7 (ATP binding cassette subfamily A member 7)
- ABI3BP (ABI family member 3 binding protein)
- ALPK1 (alpha kinase 1)
- ANKRD36 (ankyrin repeat domain 36)
- ARRB1 (arrestin beta 1)
- ATAT1 (alpha tubulin acetyltransferase 1)
- B9D2 (B9 domain containing 2)
- BICRA (BRD4 interacting chromatin remodeling complex associated protein)
- CA11 (carbonic anhydrase 11 (inactive))
- CACNA1H (calcium voltage-gated channel subunit alpha1 H)
- CBR4 (carbonyl reductase 4)
- CCNT1 (cyclin T1)
- CCZ1B (CCZ1B vacuolar protein trafficking and biogenesis associated)
- CD34 (CD34 molecule)
- CDK18 (cyclin dependent kinase 18)
- CEMIP2 (cell migration inducing hyaluronidase 2)
- CNTN1 (contactin 1)
- COPZ2 (coat protein complex I subunit zeta 2)
- CORO7 (coronin 7)
- CYP1A1 (cytochrome P450 family 1 subfamily A member 1)
- DDIT3 (DNA damage inducible transcript 3)
- DGAT1 (diacylglycerol O-acyltransferase 1)
- DNAL4 (dynein axonemal light chain 4)
- ERCC6 (ERCC excision repair 6, chromatin remodeling factor)
- FCHSD2 (FCH and double SH3 domains 2)
- FLJ11710
- FRK (fyn related Src family tyrosine kinase)
- GNB1L (G protein subunit beta 1 like)
- GNG4 (G protein subunit gamma 4)
- GRINA (glutamate ionotropic receptor NMDA type subunit associated protein 1)
- GRPR (gastrin releasing peptide receptor)
- H2AC16 (H2A clustered histone 16)
- H2AC17 (H2A clustered histone 17)
- IFNAR1 (interferon alpha and beta receptor subunit 1)
- IGSF1 (immunoglobulin superfamily member 1)
- IL12RB1 (interleukin 12 receptor subunit beta 1)
- IRF1 (interferon regulatory factor 1)
- ITPKB (inositol-trisphosphate 3-kinase B)
- KCNMB3 (potassium calcium-activated channel subfamily M regulatory beta subunit 3)
- KCTD20 (potassium channel tetramerization domain containing 20)
- KDM4C (lysine demethylase 4C)
- KDM8 (lysine demethylase 8 (putative))
- KIAA0232 (KIAA0232)
- KIAA0319L (KIAA0319 like)
- KLHL21 (kelch like family member 21)
- LIN7B (lin-7 cell polarity scaffold B)
- LINC00597 (long independently transcribed non-coding RNA 597)
- LRRC8E (leucine rich repeat containing 8 VRAC subunit E)
- LY6G6C (lymphocyte antigen 6 family member G6C)
- MAGI1 (membrane associated guanylate kinase, WW and PDZ domain containing 1)
- MMP15 (matrix metallopeptidase 15)
- NDE1 (nudE neurodevelopment protein 1)
- NMU (neuromedin U)
- NPM3 (nucleophosmin/nucleoplasmin 3)
- NT5DC3 (5'-nucleotidase domain containing 3)
- OPA3 (outer mitochondrial membrane lipid metabolism regulator OPA3)
- OR2F1 (olfactory receptor family 2 subfamily F member 1)
- PDPR (pyruvate dehydrogenase phosphatase regulatory subunit)
- PIBF1 (progesterone immunomodulatory binding factor 1)
- PIGH (phosphatidylinositol glycan anchor biosynthesis class H)
- PIGQ (phosphatidylinositol glycan anchor biosynthesis class Q)
- PLAC1 (placenta associated 1)
- PLCD1 (phospholipase C delta 1)
- PLEKHB1 (pleckstrin homology domain containing B1)
- PROS1 (protein S)
- RAB30 (RAB30, member RAS oncogene family)
- RGS19 (regulator of G protein signaling 19)
- RNF43 (ring finger protein 43)
- RPS6KC1 (ribosomal protein S6 kinase C1)
- SCMH1 (Scm polycomb group protein homolog 1)
- SECISBP2L (SECIS binding protein 2 like)
- SECTM1 (secreted and transmembrane 1)
- SGCG (sarcoglycan gamma)
- SIK1 (salt inducible kinase 1)
- SLC12A7 (solute carrier family 12 member 7)
- SLC16A2 (solute carrier family 16 member 2)
- SLC35C1 (solute carrier family 35 member C1)
- SLC47A1 (solute carrier family 47 member 1)
- SLC5A5 (solute carrier family 5 member 5)
- SLCO4A1 (solute carrier organic anion transporter family member 4A1)
- SOWAHC (sosondowah ankyrin repeat domain family member C)
- SPACA9 (sperm acrosome associated 9)
- SPRY2 (sprouty RTK signaling antagonist 2)
- THBS3 (thrombospondin 3)
- TMEM242 (transmembrane protein 242)
- TNS2 (tensin 2)
- TRIM5 (tripartite motif containing 5)
- TSC22D4 (TSC22 domain family member 4)
- TSNAXIP1 (translin associated factor X interacting protein 1)
- USP20 (ubiquitin specific peptidase 20)
- YY2 (YY2 transcription factor)
- ZNF10 (zinc finger protein 10)
- ZNF205 (zinc finger protein 205)
- ZNF236 (zinc finger protein 236)
- ZNF365 (zinc finger protein 365)
- ZNF696 (zinc finger protein 696)
- ZNF747 (zinc finger protein 747)
- ZNF862 (zinc finger protein 862)
